PIM1
Homo sapiens, Harmonizome dataset LINCS L1000 CMAP CRISPR Knockout Consensus Signatures

Pim-1 proto-oncogene, serine/threonine kinase. The protein encoded by this gene belongs to the Ser/Thr protein kinase family, and PIM subfamily. This gene is expressed primarily in B-lymphoid and myeloid cell lines, and is overexpressed in hematopoietic malignancies and in prostate cancer. It plays a role in signal transduction in blood cells, contributing to both cell proliferation and survival, and thus provides a selective advantage in tumorigenesis. Both the human and orthologous mouse genes have been reported to encode two isoforms (with preferential cellular localization) resulting from the use of alternative in-frame translation initiation codons, the upstream non-AUG (CUG) and downstream AUG codons (PMIDs:16186805, 1825810).[provided by RefSeq, Aug 2011] (NCBI Entrez Gene Database, 5292)

Link: https://ncbi.nlm.nih.gov/gene/5292
Set type: gene perturbation
Association: gene-gene associations by differential expression of gene A following perturbation of gene B
Measurement: gene expression by L1000 assay

Increased expression (249):
MAP7 ELANE BASP1 MEIS1 EFNB2 SMC1A SLC75A1 DACH1 CARMIL1 S100P CTBP2 HMGCS2 GOLGA8A MAP3K5 NRCAM MID1 ADIRF TSPAN12 SYNE1 ADGRG6 SCD UPF3A ZDHHC11 AZU1 TCN1
PDXDC1 KANK1 PRG2 SEPTIN11 SEL1L3 LUC7L3 NTS GRIA2 SIK1 MT1M HSPB1 NOTCH2 RABEP2 ADCY9 TULP4 MSLN TSPO FGFR3 SEMA6A PABPC4 HERC2 CDC16 DOCK9 RND3 GOLGA8H
WDR19 PTPRD TOB1 GAS6 MICAL1 MS4A3 BMP2 KAZN PPP3CA ADI1 RNASE2 NOTCH2NLA UGCG RAB13 PLCB3 SAFB2 VCAM1 IRS2 FTH1 FOSB TFF1 SERPINE2 TMEM47 ALDH1A1 AFF1
SNRNP70 PFKM NAV3 NCOA6 RRBP1 MAMLD1 RHOBTB3 LONP2 PAN2 PNISR CDC25B TPSAB1 CLC KCNJ16 H2BC5 EMX2 FBN2 ADD3 MFAP3L HMGN5 PRTN3 PROCR CCNF VNN1 ZCCHC14
SRC ADGRA3 SIDT2 PON2 SLC1A1 BTF3P11 CDC42EP3 ARGLU1 PRRC2C SPOCK1 HMGCS1 HOXC10 ATP2B1 ASAP2 RBM15 BAZ2B TFF3 RPS4Y1 GPNMB TRAF5 ABCC4 SNCA DDX39A QPRT SRRT
SMARCA4 ING3 GBA3 TNIK GATA6 MMRN1 HAUS3 CYFIP1 DDX3X CYBA HOXB2 UBR4 KBTBD11 IFT122 CTSG IGSF3 LTBP2 CEBPA DAB2 TM9SF3 ABLIM1 HNRNPA1 TNFSF9 MN1 AUTS2
OFD1 USP48 TRRAP AMH MGLL RABGAP1L UBAP2 ADCY1 GALNT11 MOK TBC1D16 GAREM1 MYB ZNF423 WASL GAD1 SLC38A1 HNRNPH3 SETD6 NAA40 KCNJ15 MAPKBP1 PROM1 CYP3A4 ALDH8A1
SMURF2 TPP2 CAPN1 FARP1 MAST4 QDPR ENTPD4 QPCT PSCA OSR2 CACNA1A LOC283683 FAM107A GALC PARP8 TUBGCP3 ALDOB IQCK SPAG1 ELAC2 LEPR ITGB5 AKAP8 DCLK1 TENT5C
TSLIG3A ERBB2 LIMK2 INTS6 CLCN7 TARDBP COBLL1 SEMA3F NXF3 EIF4G3 FUBP1 SLC2A6 ECM1 CD81 ADAMTS1 XPNPEP1 PLXNA1 MFHAS1 C2CD5 STK26 GRWD1 ID1 BAZ2A SLC7A5 SQLE
HOMER3 EDC4 NOP53 TTC28 AGO3 PHACTR2 CPD REG3A HDLBP TTC17 FOXO4 EGR1 SDC3 BTG1 CHGB LPCAT1 SLTM FAM117A CLUH PENK NBPF10 RBM34 PSMD2 ELOVL6

Decreased expression (249):
EGR2 NIBAN1 LY96 IL32 FGG SPTSSA LSP1 A2M CFI LCP1 DEFB1 MYBPC1 ADO IFITM1 NHS MUC5B TSPAN6 HNMT LY6D JPT1 CNPY3 F3 SERPINF1 FABP7 TPM4
DPYD AK4 NRN1 CLEC7A PHLDA1 S100A7 SDC2 IFI44 GPR65 CLEC2B SELENOP TCTA ADORA2B CD93 TNFSF10 LST1 ARPP19 PLN TM4SF1 MB SPINK5 ACTB S100A2 IL2RG TACSTD2
SERPINA3 KRT23 SIRT3 ACTA2 CD55 CPVL SMYD2 TSPAN8 TFPI IFI44L EIF1AY NFKBIE HOMER2 GPC3 DNTT FGL2 PRKCH HCP5 KRT1 GABRP ARPC5 NRBF2 THBS2 MPZL2 SLN
INHBB IL2RB GSTT1 FOXG1 CLCA4 PLBD1 NELL2 TNFSF4 PADI2 TMEM70 TREM1 ANXA1 TAGLN2 RTP4 CD86 GIMAP5 PECR MAGT1 GIMAP4 TESC CP ALB MAN2A1 MS4A12 SKIC8
DNAJB9 SLC6A14 CLTB DMAC2L ARHGEF6 LSM5 FGA IFIT1 NCF2 ISG15 COL3A1 CNIH4 ANG IFI16 IL1RN DAZAP2 RBM3 TMEM14B CLEC4A EFNA1 C1orf54 PGK1 PTPRE HLA-DQA1 C3
CD2 APOBEC3A SERPINA1 RCAN1 AFP ADRA2A LSM1 CXCL14 TAPBPL MME LPAR6 COL15A1 MGP IFITM3 ITIH2 BACH1 H2AC6 CEACAM7 ELOC PTGER3 HSD11B2 DENND1B MRPL19 CX3CR1 KLHDC3
CRK EMP1 COCH SLC5A6 AZGP1 LBH PEG3 CD59 TMSB15A AIF1 SH3GLB1 GIMAP6 CD53 PIGP MYH2 E2F2 ITGAM IL7R PON3 CANX BAG2 SSR3 GGH PSMB8 PTPRO
NMU MRPS28 SNX7 PDCD10 PLIN3 TNNC1 OAS2 TGFBI H2AC25 MYL12A REEP5 NES MYOZ1 ASGR2 CD3E ALDOA EPAS1 HLA-F PCSK6 GLRX LTF F2RL1 BIRC3 ENTPD1 CRABP1
SLC26A3 CHI3L2 PRDX2 MYL1 UBE2E3 HSPA13 CLDND1 PDZK1IP1 SPON2 HIGD1A SELENOF RLN1 YIPF5 CHCHD2 C11orf58 HINT1 ATP5F1C UGP2 GEM SELENBP1 THY1 RAB25 MCTS1 XIC MAT2B
SELENOW RCAN2 NTAQ1 TPM3 PITX1 STK17A SAR1B FGB ACTG2 DHRS3 FCGBP SSR1 CHPT1 CD48 ACSS3 STK38L OAS1 NDUFS4 TMED7 TNNC2 CD99 PTPN22 ATP6V1D IFITM2
